Organism: Mus musculus
Source: Enrichr library RNAseq Automatic GEO Signatures Mouse
Set type: genes differentially expressed between conditions of a GEO RNA-seq study

Up-regulated or higher (250):
9930111J21Rik1, Abca1, Abcc9, Abhd2, Ablim1, Acot12, Adam1a, Adam23, Adam9, Adipor2, Afmid, Agrn, AI182371, Aldh6a1, Ammecr1l, Ankrd44, Ano10, Ap4e1, Apobr, Arfgef3, Arhgap26, Arhgef5, Arih2, Ascc2, Atp10d,
B3gnt3, Bcl2l13, Bltp3b, Bmal2, Btaf1, C87414, Card6, Cd2ap, Cd55, Cdc42bpb, Cdcp1, Ces2c, Cfap251, Cfh, Chd6, Chd9, Chka, Chmp4c, Cmtr1, Cntrl, Cp, Cramp1, Cry2, Ctsc, Cx3cl1,
Cyb5r1, Cyp27a1, Dag1, Dclre1c, Ddi2, Dennd3, Deptor, Dgkh, Dhx33, Dock7, Dop1b, Dst, Dyrk2, Edc4, Elovl7, Eml5, Erbb3, Exoc1, Exoc6b, Extl3, Eya3, Ezh1, F830016B08Rik, Fads6, Fam13b,
Fcho2, Fgd6, Fhip2a, Flnb, Fnbp4, Fndc3a, Frmd5, Fzd4, Gbgt1, Gcdh, Gcgr, Ggps1, Gin1, Gm11868, Gm1980, Gm44845, Gm44958, Gm5403, Gm6211, Gm6882, Gm8116, Gm9403, Gpa33, Gramd1c, Greb1,
Gstp-ps, Gvin2, Heatr6, Helz2, Hip1r, Hipk2, Hps3, Hsh2d, Hspa4l, Htt, Huwe1, Ibtk, Igsf5, Iigp1c, Ikbkb, Ikbkg, Il13ra1, Irgm2, Itgb2l, Itih4, Itih5, Itsn2, Iyd, Jak1, Jmjd1c,
Kcnc3, Kctd6, Kmt5b, Lcp2, Ldlrap1, Lgr4, Lrrfip1, Luzp1, Lyve1, Maco1, Map7, Marf1, Mark2, Marveld2, Mfsd6, Mlxip, Mrtfb, Ms4a6b, Mtus2, Myo10, Myo1d, Naip3, Naip5, Ndor1, Nfatc1,
Nfkb1, Nipsnap2, Nktr, Nopchap1, Notch2, Npc1, Nrip3, Oas2, Ocel1, Onecut2, Per2, Phka2, Phlpp2, Pianp, Pik3cd, Pira2-ps2, Pkd2l2, Ppp1r9a, Prpf38b, Prrt1b, Prx, Psen1, Ptpro, Rc3h1, Rictor,
Rigi, Rnasel, Rnf125, Rnf213, Rtn4rl2, Samhd1, Sec14l3, Sec14l4, Sec23b, Sel1l3, Selenbp2, Sema6d, Serinc3, Serinc5, Sft2d2, Sh2b3, Shc1, Shisa5, Shisa6, Shroom2, Shtn1, Skil, Slc25a53, Slc43a2, Slc4a8,
Slc68a2, Slc7a3, Slc9a8, Slfn5, Smg1, Spen, Spred3, Ssh2, Stat3, Steap2, Stk38, Stk4, Stk40, Ston2, Supt20, Swap70, Synj1, Syt12, Tfcp2l1, Tgoln1, Thada, Thoc2, Tlr13, Tlr7, Tmc7,
Tmem131, Tmem18, Tmem63a, Tnfrsf26, Tnk1, Trim21, Trim30a, Trim34b, Ulk1, Unc13b, Vamp1, Vps26a, Vwce, Wdfy1, Xlr3b, Ythdc2, Zbtb37, Zfp142, Zfp236, Zfp433, Zfp664, Zfp715, Zmym5, Zmym6, Zzef1

Down-regulated or lower (250):
Ube2q2l, Blvrb, Cthrc1, H2ac12, Hbb-bh0, GM42742, Scml2, Hbb-bh1, Nr1i2, Fbn2, Gapdh, Pold1, Cfdp1, Lamtor2, Dydc2, Mme, Sox9, Gng13, Add2, Tsen34, Selenow, Atp5po, Lrrc17, Cers3, Dcn,
Kcnk2, Irx1, BC004004, Dkk2, Tulp1, Mfap4, Alas2, Tafa5, Tmem92, Mif, Adam22, Gale, Cmc2, Jmjd6, Zfp503, Gm15500, Rpl36a-ps2, Snrpd1, Bccip, Tfap2a, Sh3rf2, Map4k1, Psma2, Hs3st3a1, 9130401M01Rik,
Swi5, Wnt6, Ndufb9, Rtkn, Icam4, Abcg4, Wfdc2, Sub1, Snrpd3, Trp53i13, Rps27a, Cwc27, Rcor2, Cnih2, Ddah2, Gata1, Trim10, Rpl22, Cox4i1, Slc2a3, Snx31, Rhox4b, Ptn, Tent5c, Apc2,
Dlk1, Macc1, Pdgfrl, Mus81, Klk8, C1qbp, Hsd17b2, Tmem14c, Tmem45a, Nsg2, Axin2, Gm8281, Npm1, Sod1, Zfp27, Gypa, Gm7329, Nme1, Rhox5, C1qtnf12, Hsd3b6, Aspg, Rps15a, Glipr2, Nsmce2,
Lum, Ppm1m, Bpgm, Zdhhc9, Zbtb8os, mt-Nd3, Fdps, Ube2m, Uqcrh, Msx2, Efna2, Cpz, Pgam1, Nsg1, Tfap4, Esd, Sars1, Arl3, Entrep3, Tbxa2r, Slc25a4, H2az2, Apela, Htatsf1, Gpr19,
Twist1, Smco4, Mthfd2, Gfra4, Rnf7, Efna4, Hba-a1, Pafah1b3, Rec114, Chchd3, Maged2, Zscan2, Ogn, Efs, Slc22a4, Mvd, Actc1, Nop16, Ccdc22, Pcolce, Gabre, Pigp, Kpna2, Psma5, Bgn,
Acot13, Nanp, Hmgn3, Gm16867, Ccdc34, Iah1, Eif3k, Tspoap1, Pitx2, Cldn13, Popdc1, Bex2, Bnipl, Ifi208, Ncs1, Gm10053, Gpx7, Rabggtb, Snrpe, Ndufs6, Rtraf, Cyp2d26, Cttnbp2, Vps37d, Hes7,
Eef1g, Krt5, Cuedc2, Msx1, Osgep, Tmem132c, Mpdz, Wnt7a, Nr2f6, Mrpl18, Aldoc, Fdft1, Gm10123, Hmgcs1, Atp5mc3, Calml3, Nicol1, Erg28, Grcc10, Ruvbl2, Twist2, Gsta4, Dusp26, Thsd4, Drosha,
Lamc3, Mtss2, Ndufb10, Pfkm, Hbq1b, Rlig1, Hba-x, Kel, Cd160, Clxn, Flrt1, Nxn, Tiam2, Islr, Hdac2, Nkiras1, Eif4a3, Fbp2, Zbtb12, Ropn1l, Lypd3, Zfp423, Gm10175, Snca, Mrps28,
Upk2, Slc1a6, Hbb-y, Kcnn1, Prrx2, Taldo1, Mdk, Ugt1a9, Cib2, Gdf1, Slc4a1, Pebp1, Acaa1a, Zcwpw1, Aldh3b2, Tacstd2, Sp7, Hebp2, Clip3, Plaat3, Mrpl45, Prdx2, Clec2l, Selenom, Spta1

Gene list: Membranes Biglycan Decorin Preterm GSE162502 1
Study: GSE162502
